# Clonal Evolution Npm1 Set GSE128603 1

Organism: Homo sapiens
Source: Enrichr library RNAseq Automatic GEO Signatures Human
Set type: genes differentially expressed between conditions of a GEO RNA-seq study

Up-regulated or higher (250):
ADRB2, AK2, AL928654.7, ALDH3A2, ANTXR2, AP1M1, APAF1, APBB1IP, APOC4-APOC2, ARFIP1, ARHGEF40, ARL11, ARMC7, ARNT, ARTN, ASXL2, ATF7, ATL3, ATP10D, ATP5MF-PTCD1, B3GNT8, BCKDHA, BPNT1, BRCC3, BRI3BP,
C11orf24, CA5B, CAPG, CARD8, CBL, CBX1, CCDC3, CCL23, CCNA1, CD180, CDK19, CDK5, CEP19, CEP63, CERCAM, CHCHD4, CLDN23, CLMB, CNIH4, COA3, COG4, COPZ2, COQ8B, CPNE8, CPSF2,
CTBP2, CYB5B, CYBC1, DENND10, DHRS7B, DHTKD1, DHX16, DOCK8, DPEP2, DPY19L1, DTNA, DYNC1I2, EAF2, ECHDC1, EEA1, EFNA3, ENOX2, EPHB3, EYA3, FAM110B, FAM131B, FANCE, FEZ1, FKBP9, FRY,
GALNT7, GAPT, GBA1, GCNT1, GEMIN7, GLE1, GLT8D1, GNA14, H2BC20P, HAL, HDHD5, HEATR3, HIP1, HMGCL, HOMER3, HOMEZ, HOXA7, HS1BP3, IDH1, IFNAR1, IFNAR2, IGFBP7, IKBIP, IKBKE, IL10RB,
IL17RA, IMPA2, ING1, IPO13, ITGA7, KCNE3, KCNN2, KCTD1, KIAA0319L, KLHL8, LAIR1, LARP4B, LAT2, LGALS1, LILRA2, LIN37, LMAN2L, LTBR, MAGEF1, MARK2, MARVELD2, MED20, METTL25B, MGST2, MKKS,
MON1A, MOSPD2, MPP7, MPV17, MRPL33, MRPS6, MS4A14, MS4A4A, MS4A4E, MS4A7, MTAP, MTIF3, NDST1, NECAB3, NEK4, NLN, NME6, NSF, NUDT16, NUDT7, OCEL1, OPRL1, ORAI3, ORMDL2, P3H1,
PAQR4, PAQR8, PARP4, PBX3, PHKA2, PHKG2, PIGU, PIK3R6, PIWIL4, PLD1, PLD3, PLOD1, PLOD3, POLD3, PPARGC1A, PPP1R21, PPP1R26, PREB, PRICKLE1, PRIMPOL, PRPSAP1, PSEN2, PXK, PYCARD, QNG1,
RAB10, RAB27A, RAB3D, RASSF4, RCSD1, RER1, RGS14, RINL, RMI1, RNASE2, RNASEL, RNF146, RNF170, ROCK2, RP5-916O11.3, RUSC1, RXFP2, SCUBE1, SELPLG, SERPINB8, SIRPB2, SKAP2, SLC12A9, SLC16A13, SLC1A3,
SLC25A20, SLC25A40, SLC27A3, SLC27A4, SLC29A3, SLC35A1, SLC35A5, SLC35B3, SLC36A1, SLC38A10, SLC39A11, SLC4A2, SLF2, SMCO4, SMIM14, SMUG1, SMYD1, SNX27, ST3GAL6, ST8SIA4, STAC3, STAT6, STING1, STK32C, STS,
TAB1, TASL, TBC1D8, TDRD7, TDRD9, TFCP2, THAP8, TMEM214, TMEM218, TMEM250, TMEM260, TMEM39B, TMT1A, TRAF3IP3, TSLP, TST, U91328.2, UBTD2, UGDH, VMP1, VPS72, WASHC4, WDR49, ZAR1L, ZDHHC16

Down-regulated or lower (250):
RANBP2, LRP5L, CCDC175, VPS37B, TBKBP1, LRIG1, RSPH4A, RNMT, KLF3, EDRF1, NPDC1, AKAP19, SNIP1, USP36, EGF, P2RY11, CABLES1, ZNF529, RUNX3, SLC4A4, ITM2A, WHAMM, LOXL1, PRKD3, RAI14,
PPP1R16B, MIER3, USP46, ZNF8-ERVK3-1, CNOT12, C1R, ZNF468, EGLN3, EFNB1, TM4SF1, ZNF274, ZNF256, ZNF805, MSANTD3-TMEFF1, ELOVL7, YTHDC2, RNF4, RGPD6, NAP1L5, ZNF350, USP16, DNM3, TMEM163, ZNF8, ZNF331,
CENPC, ERO1B, LRRC43, TNNT3, SLC38A1, ZNF10, ADNP2, PEAR1, FZD6, TMEM64, JAM3, GOLGA8B, FXYD7, FSBP, SUPV3L1, ZNF776, SVIP, CCNT1, DBF4, CLIC2, YES1, IBA57, SPON1, CTTN, ARHGAP8,
MYH10, BBX, STON2, SNCA, STK17A, SVOPL, TUBB1, ZNF548, GJB6, CFAP161, CACNA1C, EPAS1, CAVIN2, CHD1, MPL, F2RL1, GCOM1, FAM76B, TSPAN33, CCNL2P1, SOCS2, MFAP3L, PRMT9, KDM3A, GPR146,
PDE5A, ZNF586, ZNF14, FAM167A, TRMO, PLSCR4, DDX6, DLL1, FRMD4B, AC013474.4, RPRD1B, GUSBP5, RB1CC1, ZC3H12C, KRR1, KLHL25, BIVM, PLXNA4, SH3D19, F2R, FRMD6, ORMDL3, SPP1, ZNF134, ATOSA,
STK32B, HIP1R, ABCG1, ZNF432, GOLGA8A, CDK17, TMEM87A, CTA-246H3.11, COL6A2, MYZAP, MMRN1, ZNF136, ABLIM1, TTLL10, PALS2, PRR5, HSF5, SLC25A26, RP11-168J18.6, CRACD, RGPD8, RNF103, MED6, NUP153, GP6,
HGD, GADD45A, ZNF222, MN1, PDE4D, ZNF773, CASQ1, CD34, DHRS3, ADGRG1, ABCB1, STAT4, PDE2A, SEMA7A, ARAP2, RBM38, SLA2, CD69, PIK3CA, SPOCK2, PSME4, TSPAN9, ERVK3-1, RAB30, MSANTD3,
AXL, TATDN2P2, APP, OR2W3, ARL5B, CD59, ATG14, DUSP2, LANCL2, NTRK1, RASGRP1, TSPAN13, REC8, ATG16L1, ESAM, ATP9A, SLC18A2, PKHD1L1, TENT5C, SNED1, XIRP2, GYPC, DCAF16, FAM171B, ZNF551,
THUMPD2, SPRY1, ZNF266, GMEB2, ZNF461, KIR3DL2, ZNF829, TLR3, RICTOR, PRKCH, MYO5C, ZRANB1, ZNF44, GPX3, DCP1A, PLCH1, GNG11, ZEB1, ME3, ZNF321P, BBOF1, FHIP2A, PXDC1, PIK3R1, AHCTF1,
HSPA8P19, ZNF416, NCOA7, WHAMMP2, LMTK2, BMP6, SPARC, ABLIM3, PRPS1P2, AL356053.1, TRAF4, ZNF154, ITLN1, PDGFRB, MTERF2, ZNF507, ICOSLG, LRBA, MAPK11, SFMBT2, ISCA1, COBLL1, NBL1, ZNF426, BTG3

Study: GSE128603
